Gene list: GSE140607 2 V 6 PIOGLITAZONE MOUSE
Species: Mus musculus
Database: Enrichr library RummaGEO DrugPerturbations 2025
Study: GSE140607
Set type: genes differentially expressed after treatment with a drug or compound
Resource: https://rummageo.com/

Up-regulated or higher (11):
Atp6v0a1 Cetn2 Csad Egr1 Fmn1 Hmgcs1 Hsd17b7 Tlcd2 Tmco6 Tnik Uba7

Down-regulated or lower (34):
Alkbh5, Plcxd1, Galm, Pycr3, Dnajb4, Naa16, Xpot, Muc6, Lman2, Hspa1a, Vps13a, P4ha1, Ppp1r15b, Luzp1, Smg5, Zfp106, Surf4, Aqp4, Ttc23, Kmt2d, Ak4, Rbm14, Lrrc28, Nhlrc2, Il1rap,
Dnajb1, Hipk2, Brd4, Tent5a, Tmcc1, Nek11, Tsc22d3, Usp6nl, Per2
